Organism: Homo sapiens
Source: Enrichr library LINCS L1000 Chem Pert
Set type: genes differentially expressed after treatment with a drug or compound
Resource: https://clue.io/

Up-regulated or higher (72):
ASGR2, DRD2, SMC1A, PHKB, EPOR, CCR9, FAM184A, CHORDC1, CYP3A43, ADCYAP1, HSD17B11, ADAM10, DPT, MNAT1, SNCA, MAIP1, HNF4G, APOC4, VWA7, NOS3, DNAH9, DPM2, CRY2, RRP8, GREM2,
APOE, ARID5A, UBE2C, CDHR1, CROCC, FAM149B1, EMC7, JUN, IFNA2, CD40, CCL25, ANP32A, ADCY2, CPNE6, ASB4, ERLIN1, PTK2B, CBLL1, GRID2, ADH5, DIPK2B, ITPR2, CPA4, CAT, RBM15B,
CFH, BRCA2, STX1A, COL8A2, UBQLN2, CLDN7, ATF1, DCAF10, APEH, CYP2W1, CCL18, ECD, DYNC2LI1, AP2S1, ASRGL1, CDH3, ARHGAP28, DTL, HNRNPH3, CRTC3, STXBP2, C2CD5

Down-regulated or lower (22):
- APC2 (APC regulator of Wnt signaling pathway 2)
- ASPN (asporin)
- CAPN9 (calpain 9)
- CCDC33 (coiled-coil domain containing 33)
- CCDC40 (coiled-coil domain 40 molecular ruler complex subunit)
- DNPH1 (2'-deoxynucleoside 5'-phosphate N-hydrolase 1)
- DPY19L2P2 (DPY19L2 pseudogene 2)
- DTNA (dystrobrevin alpha)
- EED (embryonic ectoderm development)
- GPR88 (G protein-coupled receptor 88)
- HFE (homeostatic iron regulator)
- KNOP1 (lysine rich nucleolar protein 1)
- LINC01565 (long independently transcribed non-coding RNA 1565)
- LYRM1 (LYR motif containing 1)
- MAPKAPK2 (MAPK activated protein kinase 2)
- NR4A2 (nuclear receptor subfamily 4 group A member 2)
- NRSN2 (neurensin 2)
- NRTN (neurturin)
- NTRK2 (neurotrophic receptor tyrosine kinase 2)
- PTMA (prothymosin alpha)
- TLCD3A (TLC domain containing 3A)
- ZYX (zyxin)

Gene list: CPC004 PC3 6H-bithionate sodium-10.0
